CPC005 A549 24H-chelidonine (+)-10.0
Homo sapiens, Enrichr library LINCS L1000 Chem Pert

Set type: genes differentially expressed after treatment with a drug or compound
Resource: https://clue.io/

Up-regulated or higher (152):
RELB, ECEL1, TLE4, RNF167, TXNRD1, KIR3DL1, NTRK2, ARSD, CAST, VAMP4, INPP5B, ALPK1, CXCR5, DOCK10, NASP, LHX1, ACBD3, ITPR1, PHKA1, IFNGR1, IL16, TAPBPL, KAT8, IKZF1, COMMD8,
CHP2, PUS7L, LAMB4, HSPA4, CUL9, PCNA, PRDM16, SH3BP5, PPBP, PRKX, COL4A3, UGCG, KLHL9, POU4F2, NFKBIB, INO80B, TCTN1, DTNA, NUDT9, CAPN10, INVS, TOMM34, NPRL3, IGF1R, MPP3,
ITGB1BP1, PCSK2, PCBD1, NPR1, PSG3, GMFB, REEP4, CEP104, MARS1, IFT122, GPATCH8, TAFAZZIN, RNF19B, KCNK5, TADA3, TJAP1, STK38, KCNK15, SMPD1, IER3, GFUS, NQO2, KNG1, HSPA1L, LRPAP1,
ZNF407, CDK10, PDK3, HAVCR1, PRPF18, NPTN, AKAP13, MPZL1, ABHD6, LSM14A, GULP1, CTNNAL1, IL17RC, CCND2, CASP1, CDC42EP4, FZR1, TBX10, YME1L1, TIMP3, BRD3OS, HSPG2, BZW1, TPI1, KRT19P2,
SNX11, BTD, CTSZ, LDAH, KCNMA1, CERK, DICER1, FOXC2, IMPG1, LGR4, IDS, COPS8, PSMB5, P2RY13, TCEAL4, HOMER2, NRXN2, CYP4A11, UBQLN2, RPAIN, PTMA, EIF2B3, TBC1D1, SOS2, PRR16,
DSN1, ACAA2, ABCC5, IGHMBP2, ARID4B, FOXN3, NOTCH2, EPHX2, OSBPL7, ITIH4, P4HA2, GCLC, MOG, JAG2, PRR14, KRT4, CEP76, UBR7, LMO4, FBXO7, KCNJ5, AQP7, HIC2, KDM4A, SMYD3,
EI24, SYNRG

Down-regulated or lower (125):
ABCC3, ACO2, ACTL6B, ACTN2, ADGRB1, AK2, AKAP1, AKR1C1, ANKRD12, APEH, APOC4, ARHGAP25, ARHGAP35, ARMH3, ARTN, ASCL1, ASGR2, ASMT, ATAD2, ATF4, ATP2A3, ATP5ME, ATP6V0E1, ATP7A, ATXN7L1,
B3GALT1, B4GALT7, B9D2, BABAM2, BAHD1, BCAT1, BEND5, BFAR, BLK, BMP8A, BRCA2, C10orf95, C14orf93, C1orf21, C6orf62, CA14, CASKIN2, CASP10, CCL18, CCL19, CCR10, CD81, CD86, CDK2, CENPN,
CEP135, CES2, CES3, CGREF1, CIB2, CLN3, CLN5, CLPP, CPS1, CPSF1, CRY2, DENR, DHRS2, DHX9, DICER1, DPYD, DRD1, DSCR4, DUSP3, DYNLL1, DYRK1B, EEF1D, EHD1, EIF1AX, EP300,
ERG, ESRRA, ESS2, EXOC7, FADS3, FBXW4P1, FGF9, FMO2, GABRA4, GADD45A, GAR1, GINS1, GJD2, GTF2H3, GULP1, HAX1, HBB, IGFBP1, KDM3A, KIF14, LDHC, LSR, MMP1, MYL9, NFIL3,
NIT1, NMT1, NOP14-AS1, NOS3, NT5DC2, NUBP2, PARP2, PIP4K2B, PLP2, PRB1, PUM2, PVRIG, QTGAL, RETREG2, RNH1, SATB1, STK10, TEDC2, TIMELESS, TMCO1, TSR3, USP14, WIPI1, ZMIZ1, ZNF862
